CRCGN010_HEPG2_24H:O05
Homo sapiens, Harmonizome dataset Carcinogenome Chemical Perturbation Carcinogenicity Signatures

geldanamycin 1.25 um perturbation at 24 h in HEPG2 (Carcinogenome)

Set type: small molecule perturbation
Association: gene-small molecule perturbation associations by differential expression of gene following small molecule perturbation
Measurement: gene expression by L1000 assay

Increased expression (747):
P4HA2, HSPA1A, H2BC21, FOXJ3, CGRRF1, HSPB1, UBE2L6, BAD, TM9SF2, ABCC5, MSRA, BAG3, CDK7, LOC122526780, VAV3, MAP7, FRS2, TIMP2, DHRS7, ABL1, CYTH1, PDLIM1, ASB7, LCN2, FOXO4,
ABHD4, GOLT1B, FBXO7, FAM20B, BNIP3L, GPATCH8, IST1, TXNL4B, PTK2, DUSP14, MYO10, PTPN1, DNM1L, BIRC2, TIMM22, NCK2, TP53BP2, P4HTM, H2BC12, BLCAP, LOC124907782, USP7, STIMATE, FASTKD5, UBQLN2,
HMGCR, TERF2IP, PPP1R13B, ATP11B, NR3C1, SACM1L, SARAF, ATG14, DNAJC15, PPM1A, ATP2C1, TESK1, CLPX, CARMIL1, MEST, SESN1, CYCS, TENT4A, PTGS2, DNAJB2, GRWD1, ANO10, HERC6, ZNF362, HMGCS1,
SLC35A1, USP6NL, TMEM109, EFCAB14, RAB11FIP1, NCK1, YPEL5, DSTYK, ZNF16, GTPBP8, RNASE7, GABPA, RFNG, KAT6B, GFOD1, PPP2R5A, NOTCH1, GDPD5, ORC4, AP1G1, TMEM212, CACNA2D1, CNPY3, GNAI1, MTMR12,
LBR, HAPSTR1, TPD52L2, DMTF1, FBXO11, MBTD1, ZFHX3, KDM5A, TXNIP, RALB, PHAF1, GRN, SMNDC1, LPGAT1, TMCO1, WASF3, SERINC1, MKRN1, PTPN14, RNF11, CIRSR, SMIM40, MMP25, PTMS, NCOA3,
WBP11, PSMD9, SLC35F5, DYRK3, VEZT, PIK3CA, PRDX5, MAMLD1, EED, MYLIP, LGMN, ATG16L1, CTNND1, CFLAR, TNIP1, MACO1, PDGFD, BCO1, MFSD6, CEP97, TLR3, IGF2R, MAP1LC3B, WDR47, TRAPPC6A,
CTSD, GORASP2, NCOA2, COTL1, RAD21, XPO7, PRKAA1, ZDHHC7, CHERP, TLX3, IL21R, P2RX2, JUP, IFNAR1, CD59, EPB41L4A, SLC6A3, PLA2G15, RNF114, IMPG2, VAMP3, FLT4, GADD45G, TBCC, SIX3,
GNB5, GAL3ST1, PARP1, RLF, PRCP, HSD17B11, VPS11, ADGRE5, BCL2L11, ZNF394, ZKSCAN4, SKP1, MTCH1, H1-5, EPN3, FUT1, PRKX, MAPKAPK2, OXCT1, PLA2G4A, TMEM156, SLC11A2, DCTN3, KLHL7, SOD1,
MAPRE1, ABI1, ALOXE3, RGPD1, HMHB1, PLEKHF2, CDPF1, GLYAT, SPOCK3, KLHL24, TBC1D22B, GLUL, MOK, ZNF124, WDR48, BBX, TMEM50A, KAT6A, MGST3, PAK4, TSC22D3, SLC25A38, TAF13, PPP2R5E, NFATC3,
SPTLC2, HEXIM1, ZBTB5, YIPF3, TAPBP, TAB2, GSK3B, GABRG3, MAP3K13, PROS1, VN1R1, TEX10, TCEA2, YTHDF1, GAN, MPZL1, THSD4, TIMM50, BSG, CTDSP2, HTRA1, STYK1, COL2A1, RNF103-CHMP3, PIGC,
SLC35A3, MILR1, NDEL1, TNF, ZNF263, CPB1, IBSP, DDHD2, ACADL, CSF1R, AUP1, P2RY10, FNBP1, DAZAP2, RTF2, CRTAP, PNRC1, CASS4, PCIF1, MYEF2, PRDM8, PCDHGA1, DDB1, TLR1, DBF4B,
HDAC2, NEU2, ZCCHC2, NUP153, CCDC186, ZNF589, P4HA1, OSER1, TMUB2, KTN1, SGCB, PDK4, CD160, SPSB3, ZBTB7C, ZFP69B, ATP1B1, NDUFA5, AFDN, CBLL1, MED6, DAB2, SHB, PTPN21, RIPK1,
DSE, MED21, SP2, C1QA, SEC14L4, USP53, RAB27B, OGA, NUCB2, TMEM123, SNIP1, DEF8, LOC128966601, SYF2, TUFT1, GEMIN7, PLD2, FAM246A, TNFSF18, TAF1, FOXD2, COQ8B, UNC13A, MAGEH1, SSTR2,
SPAG7, TMEM127, KCNA4, RAB4A, GABARAPL1, SLFN12, GNPTAB, RNF19A, MBTPS1, DENND4C, SLC25A36, MAP4, B4GAT1, MTSS1, ZNF248, PLA2G3, PSG2, REL, NAB1, RASAL2, USP24, PEX2, SP8, CNOT8, PDE4D,
GPRC5B, HSPA1B, SMAD3, SNX3, ZKSCAN8, LAP3, CDK17, GID8, IRF6, ALOX5AP, YARS2, PRKRIP1, ST8SIA2, HMOX1, CXCR4, ZBTB39, TAPT1, MYCL, IER5, FAABTP, ABT1, RALGPS2, CBX8, TFG, IL18RAP,
KITLG, USP3, THUMPD1, BEST2, HBP1, CCL1, DCAF13, FBXL7, TMLHE, GOLGB1, POU2F1, ING4, ADAM28, PDE5A, LRPAP1, KCNAB3, CMTM6, EXO5, RRAS2, GHR, EVI2B, KLRB1, LYRM1, KANSL1L, EXT2,
GTF3C3, IQSEC2, P3H2, F11R, POLR1D, CYSLTR1, PAFAH1B1, H2BC14, ERI3, PPP4R3B, GPR65, SMAD4, PPIE, BIRC3, GTF3C4, BCAP31, HHLA2, SGCE, KRT9, SPINT2, ADCYAP1R1, CYLD, SRC, ERP44, TSPYL4,
STAT5B, DGKE, FBXO22, TGFBR2, SPACA1, PAX2, FXR1, FOXB1, MTFR1, CAPN1, HSBP1, MYO5A, GPR18, LPAR6, LBX1, GCNT2, ANO2, IL2, GP9, IRX5, KPNA5, GFI1B, FABP2, HSPE1, SCN1B,
TSPAN3, METTL16, TNFRSF11A, TBC1D15, MTHFD2, ONECUT1, HLA-DRA, ZMYM5, ZFAND3, H2BC6, CAMSAP1, LOC100996709, ZNF250, BCL7B, DYNC1LI2, EVL, ZSCAN2, CCNK, SERTAD2, CGB8, RYBP, GTF2I, KIAA0408, GADD45A, PLEKHB2,
XCL1, PTPRS, CTSW, VCPIP1, PTCRA, ZNF34, CDC14A, CNGB3, RASA2, HOXA2, AHDC1, CUL2, GOLGA8F, GMPR, KHDRBS2, WHRN, ANKS1B, IDS, NOSIP, MTM1, CITED2, TRIT1, BICRA, RIPK4, PDCL,
HDAC5, H1-3, TAF4B, CYSLTR2, KL, SPRING1, AKAP5, MTRF1L, AHNAK, PCYOX1, NR1H2, PIK3IP1, ANKRD44, CLDN5, APOBEC3G, AGBL5, ZBTB10, JAG2, MAPRE2, FGD6, SETD2, DNAAF8, RNF139, PCGF1, SLC17A4,
KANSL2, H2AC19, WDR33, USP12, PERP, CAB39, ARID4B, NRIP3, ARIH1, VGLL4, NPRL3, CA4, ECD, NDUFAF7, GLRA1, PKIG, ITGB8, TASP1, ABCG1, OBP2B, FEZF2, ZIC4, PCDHB6, CD63, PRKCD,
RGS10, ACKR5, ISCA1, KCNJ5, VIPAS39, CHRNA6, CCDC30, DCTN6, SLC15A3, CLPTM1, ISOC1, NEUROG3, H1-4, HPRT1, HSPD1, CWH43, CBR3, NIPAL3, IKZF2, ULK1, TMEM94, ZNG1A, IKZF5, NEUROG1, CCDC25,
TULP1, FBXW11, FGFR2, KLHL36, PCDHGA3, IL7R, FRMPD4, VCPKMT, CNPY3-GNMT, NUAK2, CRYBB1, WIF1, SPTLC3, FCGR2B, NBR1, ATXN7, OSBPL9, SEMA6C, EZR, SCAI, STS, PLEKHA1, HSPA6, ASIC2, PHC3,
FSCN1, KCNK1, MARCHF8, SNRK, SYPL1, DCTN4, GRIN2A, PZP, HYAL4, AMBRA1, PLCH2, UBXN7, KLF3, IL17F, SEMA3E, PCK1, HPSE, SIGLEC1, LYN, LHX6, IFITM1, FOXC2, CHAC1, SOS2, PURG,
PHACTR2, YY1, KBTBD4, YIF1B, MS4A12, SPI1, KLK11, NDRG1, C1QB, MAP4K3, ZFX, HS6ST1, ARHGEF3, LGR4, TES, HSPA4, CAMK1D, PRRG4, PRDM10, NOX3, RPE65, GSTA1, UVRAG, LRRC37A3, ERG28,
SRGN, RBMS2, PCDHGA8, BTBD7, PKD2L2, ADGRG1, AKAP8L, SUMO1, PHLPP1, GPER1, SNX13, RAC2, ASTN2, IGF2BP2, CMKLR1, PAIP2B, GPR85, DSTN, UBE2L3, IL18, CDC50B, QSER1, PTPRB, ZNF227, GPR161,
IFRD1, LEMD3, DHX8, MON1B, SQLE, C6orf89, ELOC, ENPP2, H2AC25, KCNK5, LOC124906741, BRF2, DSPP, RNMT, ECHDC2, RFX3, HSP90AB1, WNT7B, CCDC28A, SLC35F2, DLG5, CEBPD, AREL1, CCDC144A, ETV3,
MYO1D, FPR3, SCRN3, SLC12A7, ZNF10, WT1, DAAM1, SCGB1A1, SLC28A2, CYP51A1, RNASEL, ATPAF2, LITAF, TSPYL1, HSPB8, CCL5, CD7, FRMD4B, RCE1, NKX2-8, KCNK3, PBXIP1, SYN3, HNF4G, CNTN5,
EIF4A2, CLCN4, OSBP, CD46, PXDC1, PON2, AMPD3, PIK3CB, ALX4, FASLG, RNGTT, IP6K1, PRKAB1, ZNF345, MERTK, FBXL2, ERC2, RAB2A, ELOVL4, XRCC2, B3GALT5, MED25

Decreased expression (512):
GALE, PLEKHJ1, ZDHHC6, STUB1, ABCB6, C2CD5, PPP2R3C, UBE3C, MRPL12, MRPS16, MELK, ETFB, CDC20, CNDP2, ANKRD10, IER3, SLC5A6, PLS1, TCERG1, RUVBL1, DUSP6, TIMM9, TUBB6, TRIB1, MYC,
HEATR1, PYCR1, CCDC86, PCK2, ARFIP2, ASCC3, POLR2I, TCTN1, DSG2, CPSF4, RSU1, INTS3, SUV39H1, CETN3, HMGA2, NFKBIA, DPH2, CDK4, PSRC1, STX4, PSMG1, LDHD, PAFAH1B3, MAPK13, DHX29,
KIF14, CHMP4B, NIT1, TSPAN4, GLOD4, SKIC2, CCNA2, RXYLT1, CDC25B, AURKB, CDK1, FAM216A, DNAJA3, TLCD3A, NLRP2B, ITGAE, ELAC2, GNPDA1, AGL, FOSL1, ADO, TOP2A, CDC7, STK25, NIPSNAP1,
DDB2, CBR1, UBE2A, POLE2, TCFL5, PIK3R4, POLD4, GDF15, KEAP1, LSM6, PREB, ALG6, IFRD2, SCCPDH, FANCI, RBM15B, GLRX, GNAS, UFM1, RPIA, SRMS, AKAP11, STAMBP, MYBL2, RPP38,
RMI1, THTPA, AKAP8, RAP1GAP, DFFA, ASF1B, SPG11, ACOD1, SPDL1, NCAPG2, IPO4, ZMIZ1, GMPPB, COG4, ZBTB35, MTG1, SLC25A13, NOC3L, TXLNA, BAZ1A, PMS1, OXA1L, ASPM, AARS1, MUS81,
SLC25A10, NDUFAF3, SCAND1, RRP9, ABCE1, PCCB, CENPE, EGR1, POLR3K, PDCD11, SLC50A1, MPV17, EXOSC8, ZNF83, ZNF593, GEMIN2, RRP12, MRPS31, MSH5, GEMIN6, CEBPA, ORMDL2, MCM10, ENOPH1, NUP85,
IDE, AK6, SUCLA2, HADH, QTRT1, CPNE3, SRRD, DNMT1, BCKDK, BORA, DECR1, BAX, WDR43, GYS1, PPY, MSRB1, ACADM, ACY1, PUS1, FTSJ1, PGAM4, DHFR, PUS7, LCMT2, SLC35B1,
SRP54, LIF, INTS6, SUPT20H, PIGF, TDP1, CCDC90B, CEP55, S100A13, KHDC4, MTCH2, CENPS-CORT, NDUFAF1, TFB1M, MCTS1, TSNAX, ASPSCR1, TERF2, CASP7, RPA3, YKT6, NUP88, SMC6, DHRS2, ZWILCH,
DNA2, STOML1, VARS1, GTF2H1, YARS1, MINDY1, SNRNP40, SLC25A11, RPS27L, MTRF1, CDC6, ENDOG, PFAS, TIMM8B, NEDD4, PRR3, NCAPH, WBP4, DCK, PRMT3, FBXL12, NOP14, PAM16, FIBP, NUP62,
ARHGAP1, TIMM10, HMMR, GCDH, KIF11, BIRC5, CUTC, DARS2, EMC9, MICU2, MXRA8, RPAP1, TRMT61B, USP11, TRMT13, HTRA2, MTREX, HDAC6, COPS7A, FARSA, IFT88, AIMP2, TIPIN, UROS, HEBP1,
ENOSF1, NDN, AKR7A2, WDR12, OIP5, EXO1, MLST8, MTO1, UBA1, IARS2, MPHOSPH6, TRIP13, WDR3, MRPS33, NEK4, TEX30, KNTC1, C1RL, PMVK, FGFR4, ABHD6, ASL, CARD8, ZNF692, CSTF3,
TOP1, DDX56, ATIC, LOC128031832, PXMP2, CCNB1, NSD2, ATAD3A, LAGE3, WDR77, UQCRQ, RWDD2B, ECH1, CTBP1, METTL18, SLF2, GLRX2, TIMM17B, ZNF200, PPP3CB, COQ4, TACC3, ALG5, KIF4A, PEPD,
TUBG1, CCNB2, NCLN, WSB2, FIRRM, MORC2, URM1, EIF2S1, COA4, EBNA1BP2, ITGB1BP1, NOP2, GTF2E1, BCCIP, TRAPPC12, GGPS1, EFS, TMEM208, PTPRE, GFUS, BCS1L, IMPDH2, TRIB3, MYLK, BLM,
CHEK1, VTI1B, HACD1, ATXN2, LAMTOR2, GSPT2, NPM3, GTF3A, ICE2, OXLD1, SNF8, MARCKSL1, RMDN1, SDF2L1, CH25H, DECR2, CERS1, VCAN, UGGT2, CKAP2, RAB20, DAPL1, WASHC4, METTL25B, NFIL3,
COQ9, LRRC20, EIF4EBP3, SEC23IP, MAP3K20, MAPK9, ICAM2, AP1AR, MSTO1, UBR7, ZNF586, APPBP2, WASHC3, EXOSC9, SDR39U1, PPP2R3B, SOAT2, DLGAP5, MAD2L1, MRPS7, LRIG1, PARP4, LARP7, ADSS2, DPP8,
CDKN3, RFC5, DHRS4, POLA1, SLC2A6, HAX1, ERLIN2, SQSTM1, MAGED4B, DENND4B, POLR2L, APEH, TRAPPC8, NEK1, POLA2, ZNF274, SLC16A6, TMCO6, LOC128966622, TMEM147, ARMCX3, DNAJC13, STX10, UCHL5, NAT9,
ARID5B, ZNF239, FHL2, SRSF7, DUS1L, MEN1, TMA16, GTPBP6, NOL9, PHF11, MDN1, SERPINA2, KRCC1, HAUS7, SACS, PRKDC, IL13RA2, CASP8AP2, SERPINE1, RIOX1, SMAD1, PYGL, PEX10, MAT2A, NHLRC2,
FPGS, NENF, RELB, DRAP1, DNAJC16, SRR, ACP6, SLC30A9, TIMM23, UCHL3, GALK1, PIBF1, SSBP1, TOPBP1, UTP20, NHP2, STMN4, ZDHHC24, ZWINT, POT1, SPG21, POLE, HMGCL, PPARG, GPATCH2,
APBA3, RAD51C, SPTSSA, SLC38A10, SEC23A, TBC1D10C, CBX5, KRT75, CYB561D2, PYCR3, AGMAT, TRMT2A, RNF208, METTL1, CHST2, BARD1, MRPL57, ZNF302, LYPLA2, PLGRKT, TEDC2, SEPHS1, NDUFB1, ZPR1, TFDP1,
PAGR1, CENPX, NAP1L4, ATP5PD, SLC2A8, SLC25A46, NOP16, G0S2, MLH1, BRCA1, DERA, CUEDC2, PSMB10, DTYMK, MRPL35, POP5, ST6GALNAC2, ZNF638, TNNC1, NUP42, NDUFS2, MRPL23, CAPN3, SCFD1, SIGMAR1,
ENTR1, SEH1L, RPP25, MYCBP, DAZAP1, RPRD1A, PITPNB, HNRNPAB, LYSET, PLS3, RAP1GDS1, KLF2
